Gene list: LYN knockdown 96h PC3
Species: Homo sapiens
Database: Enrichr library L1000 Kinase and GPCR Perturbations
Set type: genes differentially expressed after knockdown, knockout, mutation or overexpression of the named gene
Resource: https://clue.io/

Up-regulated or higher (300):
ABCC9, ADAMTS6, ADGRB2, ADRA1D, ADRB3, AFDN, AGFG2, AGGF1, ALAS1, ALX4, AMELY, APC, ARSF, ART1, ATG12, ATP2B3, AVPR1A, AXIN1, B3GALT2, BLCAP, BMP3, BRS3, BRSK2, C22orf31, C2orf42,
CABP2, CACNG2, CADM4, CAMK1G, CCDC87, CCT8L2, CDH22, CDKL2, CEACAM21, CEACAM3, CEP250, CHRNA4, CLCN7, CLDN11, CLTB, COLQ, CPNE6, CRHR1, CRTC1, CRYBB2P1, CRYGB, CSH1, CSH2, CTAGE11P, CXCR5,
DAGLA, DBT, DCAF13, DCLK2, DENND6B, DGCR5, DKKL1, DLX4, DUSP21, EFNA2, ELAC2, EMX1, EPS8L1, ERN1, EXOC7, FAF2, FAM66D, FASLG, FBXO38, FFAR3, FOXL2, FOXO4, FRAS1, FSHB, GABRR2,
GAPDH, GBX1, GCM1, GCNT4, GH1, GJA9, GLI1, GNRHR, GOLGA8G, GON4L, GP9, GPR63, GRIK5, GRIN1, GRIP1, GSK3A, GSTT4, GTPBP10, H1-6, H2AC18, H2BC13, H3C12, HCFC1, HNF4A, HNRNPA2B1,
HOXA2, HOXA4, HOXA5, HOXC13, HS2ST1, HTR1B, ID2B, IFNA10, IFNW1, IGLV6-57, INE1, IPPK, KCNJ10, KCNJ5, KCNJ6, KCNQ4, KDM5A, KIAA0753, KIAA1654, KIR2DL1, KLF17P1, KLK15, KMT2D, KNL1, KNOP1,
KSR1, L3MBTL1, LCOR, LDB1, LHB, LILRB5, LINC01565, LOC100093698, LOC202181, LOC729164, LOC729799, LPAR2, LYPLA2, MAD1L1, MAPK4, MAPK8IP3, MAPRE3, MASP1, MAST3, MAU2, MBD1, MCHR1, MCOLN1, MECP2, MIA2,
MIP, MIR600HG, MIR622, MMP26, MPPED1, MRNIP, MTRF1L, MTSS2, MYL6, MYO7A, NBR2, NCR2, NDST1, NDUFAF7, NEU3, NEUROD2, NEUROG3, NFKB2, NFKBIE, NGB, NHLH1, NOD1, NOL10, NOP16, NPFFR1,
NPY4R, NR6A1, NRBP1, NRDE2, NSUN7, NTN1, NXPH3, OGFR, OMP, OPRD1, OPRL1, OR10H1, OR1E1, OR1F1, OR7E24, OSGIN2, PACC1, PARP11, PAX3, PAX7, PCDH11X, PCDHA3, PCDHA5, PCDHB6, PDCD6,
PDE11A, PDGFB, PDIA2, PELP1, PGP, PHF20, PHGDH, PKD1, PKDREJ, PLEK, PLEKHH3, PLPPR2, POU6F1, PPP1R11, PRAMEF12, PRDM9, PRG4, PRKG1, PRPH2, PRRG3, PSG2, PSG3, PSG6, PSG9, PTGDR2,
PTPN14, PTPRF, PUF60, RABEP2, RAD52, RAI1, RANBP3, RARS2, RASGRF1, RBM26, RBP3, RING1, RIOK2, RPL37, RUBCN, S1PR2, SAA3P, SARDH, SART3, SEC14L3, SEMA7A, SENP3, SIAH1, SIKE1, SLC25A30,
SLC35E2A, SLC66A3, SLC6A7, SLC9A3, SOX30, SQSTM1, SRCAP, STAB2, STAT2, STUM, STXBP5L, SUGP1, TAF1C, TAF6L, TAOK2, TAS2R3, TAS2R7, TBX5, TCF4, TET3, THAP9, THOC6, THRB, TMEM151B, TMEM59L,
TMEM8B, TPT1, UCP3, UNC45A, VPS16, VWA7, WHR1, WIZ, YPEL1, ZBTB40, ZC3H7B, ZFP69B, ZFTRAF1, ZFYVE9, ZNF175, ZNF221, ZNF236, ZNF335, ZNF345, ZNF667, ZNF778, ZNF79, ZNF81, ZNHIT2, ZZEF1

Down-regulated or lower (300):
ABCB9, ABCD2, ACAT2, ACE, ACOXL, ACTG1, ACTL7B, ADAM20, ADAM3A, ADAM5, ADCK2, ADCY10, ADI1, AKAP4, AKAP5, AKIRIN2-AS1, ALDOAP2, ALLC, AMBN, ANAPC13, ANKRD36BP2, ANO2, ARHGEF15, ARSB, ASB1,
ASCL2, ASF1B, ASMT, ATP1B4, BIRC5, BMP8B, BTG4, C16orf95, C3orf36, CASR, CAT, CCDC198, CCDC25, CCDC82, CCDC86, CCHCR1, CDC14A, CDC45, CDK2, CDKAL1, CENPO, CFAP68, CHRNA10, CHRNB3, CMA1,
CNGB3, COMMD4, COX11, CPLX2, CT62, CYLC2, CYP2A7P1, CYP2R1, DARS2, DDB2, DDR1-DT, DDX28, DGKE, DIAPH2-AS1, DIAPH3, DNAH3, DRD3, EFCAB11, EFCAB6, EIF4EBP1, ETV2, EXOG, FAM120C, FAM224A, FAM76A,
FANCA, FEV, FOSL1, FOXC2, FOXL1, FOXN1, FUT7, GABRA3, GABRG3, GDNF, GFER, GID4, GLE1, GLP1R, GNL3LP1, GOLGA6A, GP5, GP6, GPR135, GPR32, GRIN2B, GRM8, GSG1, GUCA1A, H2BC11,
H2BC15, H3-4, HES2, HLA-F-AS1, HMG20B, HR, HSPA1L, HTR7P1, ICOSLG, IGHG1, INSRR, INTS3, JPT2, KCNH6, KCNK13, KCNV2, KIAA0586, KIF2A, KLF8, KPNA1, KRT37, KRT38, KRT84, KRTAP1-3, LBX1,
LDHAL6B, LIG3, LINC00474, LINC00837, LINC01558, LOC100129648, LOC100130741, LOC100131298, LOC51145, LYZL6, MAPK1IP1L, MDC1, MIER2, MRPS16, MRPS2, MS4A5, MSH6, MT2A, MTHFR, MTNAP1, MTNR1A, MYCNOS, MYDGF, MYH15, MYH6,
MYO3A, MYO7B, MYOG, NACA2, NAGA, NASP, NCAPH, NCBP1, NCLN, NCR1, NECTIN1, NEK2, NELFB, NPAT, NPHP4, NPY2R, NUDT7, NUP85, OGG1, OPA3, OPRM1, OR2H2, OR2W1, OR3A1, OR52A1,
OR5I1, OR7C1, OTULINL, PAQR4, PARP1, PAX4, PCBD1, PCDHB12, PDCD6IP, PDCL, PIAS2, PIWIL1, PLA2R1, PLK4, PPARG, PPP2R3C, PRAMEF11, PRDM16, PRKCA, PRM1, PRO2012, PRODH2, PRORP, PRPF31, PRPF6,
PSORS1C1, PTTG2, PVT1, PXN, RABL3, RAE1, RAMP2, RBMXL2, RBMY2FP, REG1CP, REV3L, RHO, RIBC2, RNF2, RPL13A, RPL19, RPL23AP53, RPL24, RPL27, RPL30, RPL41, RPS12, RPS16, RPS29, RPS3A,
RPS6, RPS6KA6, RRH, RRP8, RSU1, RUNX2, SACM1L, SAP30, SCIN, SCNN1G, SCTR, SEMG2, SHCBP1L, SLC12A3, SLC26A10P, SLC2A8, SLC35F2, SLC5A7, SLC6A2, SNRPA1, SNW1, SOX14, SP3P, SPAM1, SPATA31C2,
SPN, SSTR1, ST8SIA2, STX17, SUV39H1, SYPL1, TAB1, TADA2A, TAS2R16, TAS2R4, TBX4, TBX6, TCL6, TCP10L3, TEX28, THRA, TIMELESS, TIMM17B, TNP1, TNP2, TOP3A, TRAV8-3, TRBV10-2, TRGV5, TRIM66,
TSKS, TSSK2, TTC12, TTTY2, TUB, UBE2C, UBQLN3, UBTD1, ULK4, UPF3A, USH2A, USP49, VENTXP1, WDR25, YTHDF3, YY2, ZBTB33, ZCCHC4, ZIC4, ZKSCAN1, ZNF174, ZNF324B, ZNF442, ZNF586, ZSCAN5A
